Gene set: SLTM
Organism: Homo sapiens
Source: Harmonizome dataset CM4AI KOLF21J CRISPRi Gene Perturbation Atlas
Set type: gene perturbation
Association: gene-gene perturbation associations by differential expression of gene A following perturbation of gene B
Measurement: gene expression by RNA-seq
SAFB-like, transcription modulator.  (NCBI Entrez Gene Database, 79811)

Increased expression (206):
SLC6A4, MUC6, TBX15, TNFSF15, UMOD, NRAP, SH2D6, CDKN2B, APOA2, OLIG1, PGAM4, TNFRSF6B, SLC6A2, CHRNG, IYD, XAF1, KLRK1, OR8A1, CD19, OR52A5, SCGB3A1, SIGLEC7, PLXNB3, SPINK14, TAS2R13,
TRPC5OS, PTGS2, GALR1, AIRE, ZAP70, RSPH1, TDO2, COL15A1, CRH, SLC23A3, TRPV5, NOTUM, C3orf22, C1orf146, RDH14, MS4A18, SHISA7, RGPD4, EPHB3, ZC3H11C, SELL, TINAG, PRG4, ACE2, OR10AG1,
TIMD4, ARHGAP15, SASH3, CDK5R2, SPATA25, FOXC2, LITAFD, SYSRN, H4C14, H2BW2, G6PC1, DEPP1, RAG2, CLDN14, PLN, SLC12A3, CREB3L3, CD300LG, IZUMO4, KLF17, FAM153A, HBA2, SLC22A11, CD6, ZACN,
ALB, REG4, RHOXF2, TLR7, OR2A12, CYP3A4, TNFRSF1B, TNFRSF17, TEX101, IRF8, MAGEB1, PCDHB11, GOT1L1, TMEM139, CST5, UTS2B, ENDOU, ZNF366, VAX2, TIGIT, MCIDAS, ZP2, MAP6, TBPL2, HSF4,
ITGB7, TCF21, C7orf33, DHRS7C, CFAP47, POF1B, PCDHGA2, P2RY13, CLDN34, IRGM, MAB21L1, ALDH3B2, CCL15, APOC2, NIPAL4, TTC16, GOLGA6C, FAM135B, BCL2A1, SPATA31E1, RAD51AP2, SIGLEC11, LYZ, BTBD16, PPY,
BIN2, NXF3, CGB7, SLC18A1, SLC18A3, EIF4E1B, KCNA2, NLRP3, CCDC87, DMRTB1, R3HDML, CD22, GRM6, CEACAM20, OR14A16, FAM25G, ADGRF5, LIMS3, PPEF2, STMND1, EEF1A1, IGLL1, SERPINB2, OR14J1, TIMM10B,
MT1A, LPP, UPK1A, UACA, EPS15L1, CUZD1, ROBO3, TACC2, PNLIPRP2, LYPD1, PKP1, PLEKHA1, PSMD1, PKDCC, CTDSPL, RPS21, TIPIN, SCRN1, STKLD1, PBRM1, CNPPD1, DNAJC30, ERP29, VPS36, CCDC186,
MRC2, TOR1A, DNAI7, TACC3, MCTP1, HCN1, ZNF385B, PSKH2, MRPL53, CALR3, CDK20, ERN2, TEX46, RHOB, C17orf113, MRPS16, ENTPD7, NAA60, LDLRAD4, IGSF23, NME2, POLD1, KCNJ6, KIF4A, NMB,
RNF6, RAB4B, SEC24A, NOX3, CCDC183, SPECC1L

Decreased expression (117):
HAS1, ZNF441, TLDC2, CIDEB, OTP, POTEJ, AKR7L, PLGLB1, NOTO, SCARA5, RAB40A, PRB3, LTBP2, PON1, ANKRD2, EPPIN, VCX, TAL2, SPDEF, SLC25A41, GALNT9, CDCP2, ADAM29, TNNI1, TGM2,
KCNS1, ACSL5, CCDC9B, DAW1, GPR34, ALS2CL, LAMB4, MEPE, TBX3, COX7B2, BTNL8, PRM1, CYP2C18, C2orf66, CNTRL, ID4, SGCD, DNAAF8, S1PR3, ADAMTS10, SDR42E2, RABEP2, ZNF350, CDC16, CCDC137,
SLTM, FABP6, TEX22, CEBPB, CSPG4, TNFSF9, WLS, TNFAIP6, ZNF544, SEC13, PAWR, RAB25, ADH5, THAP9, RNPEPL1, TRIOBP, DHRSX, MIPOL1, UBTD1, ADAM33, SRSF12, KYNU, BRINP1, DUSP9, SLC60A1,
CA13, PRKAA1, DCP2, XPC, OSBPL7, CHST13, GNA12, GREM2, ST6GAL1, RWDD2B, CDC73, FAM53B, STPG1, RNF111, DMPK, ZC3H6, CRYAB, PIWIL4, SEC14L2, LDHD, ATG12, OPA3, LCN2, KIAA1586, CHST1,
DUSP15, PKP3, TPMT, IL15, SREK1, AHCYL1, ATOSA, RPS21-DT, DIO1, TMEM221, ENKUR, PDCL2, C22orf23, HS3ST3A1, NOAZFP, GRHL2, MANBA
